bacitracin-3109
Homo sapiens, Harmonizome dataset CMAP Signatures of Differentially Expressed Genes for Small Molecules

Set type: small molecule perturbation
Association: gene-small molecule associations by differential expression of gene following small molecule perturbation
Measurement: gene expression by microarray

Increased expression (99):
SLC7A8, ZMIZ2, CPM, GRWD1, IL12RB1, PPP4R4, COX6A2, SFTPB, IGHG1, MTNAP1, PDPN, PER3, PCSK6, HPX, KRT86, SMPD1, L3MBTL1, NQO1, RDH5, RETN, NR6A1, GPR153, SLAMF8, FSHB, GABBR2,
UNC93B1, COBLL1, BRF1, TFR2, PRLH, FZR1, MUC8, CTNNBIP1, KCNH6, ZER1, CLTC, GLG1, GPRIN2, ZFHX2, SWAP70, PMEL, ARID1A, RAMP1, CDK10, GAREM1, TMEM63A, ATN1, FOXG1, PDE6B, RET,
CLTA, FHL1, PTGDS, PLEKHS1, UMPS, RASL11B, ERC2-IT1, DNAJC16, PCIF1, LOC284244, CD47, ICA1, ATP13A2, COPE, TPMT, GPR15, TSGA10, RSU1, IL36R, RPL23AP32, PKD1L1-AS1, NOL3, CHST4, MEG3, RIF1,
QTRT1, ZXDB, MPDZ, PEX1, MADCAM1, SBNO2, SORBS3, DDN, ACKR5, FCN2, PORCN, ACO2, FZD4, GAD2, MMP25, FN1, LILRA6, ENPEP, SPTBN1, ALK, ITPKA, PNPLA4, TAOK2, MAB21L4

Decreased expression (99):
- KIF1B (kinesin family member 1B)
- COPG2IT1 (COPG2 imprinted transcript 1)
- INCENP (inner centromere protein)
- GNG4 (G protein subunit gamma 4)
- ADAM15 (ADAM metallopeptidase domain 15)
- DGKG (diacylglycerol kinase gamma)
- NT5M (5',3'-nucleotidase, mitochondrial)
- SCGB2A2 (secretoglobin family 2A member 2)
- SPTLC3 (serine palmitoyltransferase long chain base subunit 3)
- PPM1H (protein phosphatase, Mg2+/Mn2+ dependent 1H)
- ACP3 (acid phosphatase 3)
- FBXL6 (F-box and leucine rich repeat protein 6)
- ZNF813 (zinc finger protein 813)
- ABCF3 (ATP binding cassette subfamily F member 3)
- ARMC6 (armadillo repeat containing 6)
- IFITM3 (interferon induced transmembrane protein 3)
- SUV39H1 (SUV39H1 histone lysine methyltransferase)
- NIPAL2 (NIPA like domain containing 2)
- PSKH1 (protein serine kinase H1)
- IFI6 (interferon alpha inducible protein 6)
- XAB2 (XPA binding protein 2)
- DENND1C (DENN domain containing 1C)
- NLK (nemo like kinase)
- TLR6 (toll like receptor 6)
- RAB3D (RAB3D, member RAS oncogene family)
- A1CF (APOBEC1 complementation factor)
- LTBP3 (latent transforming growth factor beta binding protein 3)
- RND1 (Rho family GTPase 1)
- LAIR2 (leukocyte associated immunoglobulin like receptor 2)
- FZD3 (frizzled class receptor 3)
- DCAF13 (DDB1 and CUL4 associated factor 13)
- ULBP2 (UL16 binding protein 2)
- CIDEC (cell death inducing DFFA like effector c)
- C1orf105 (chromosome 1 open reading frame 105)
- ABCB4 (ATP binding cassette subfamily B member 4)
- BEND5 (BEN domain containing 5)
- ACP6 (acid phosphatase 6, lysophosphatidic)
- TUBA4B (tubulin alpha 4b)
- ZNF324 (zinc finger protein 324)
- IL2 (interleukin 2)
- ZNF787 (zinc finger protein 787)
- PKIG (cAMP-dependent protein kinase inhibitor gamma)
- MX1 (MX dynamin like GTPase 1)
- CLDN7 (claudin 7)
- TIMP2 (TIMP metallopeptidase inhibitor 2)
- SIRT6 (sirtuin 6)
- LOC100286895 (cell division cycle 27 homolog pseudogene)
- PLCB3 (phospholipase C beta 3)
- OCEL1 (occludin/ELL domain containing 1)
- LINC00216 (long independently transcribed non-coding RNA 216)
- RANBP17 (RAN binding protein 17)
- CLCN5 (Cl-/H+ antiporter 5)
- C6orf47 (chromosome 6 open reading frame 47)
- PCSK7 (proprotein convertase subtilisin/kexin type 7)
- ENTPD7 (ectonucleoside triphosphate diphosphohydrolase 7)
- PRAF2 (PRA1 domain family member 2)
- CD37 (CD37 molecule)
- TRIM45 (tripartite motif containing 45)
- SPRYD7 (SPRY domain containing 7)
- HEMK2 (HemK methyltransferase 2, ETF1 glutamine and histone H4 lysine)
- FGF9 (fibroblast growth factor 9)
- QSER1 (glutamine and serine rich 1)
- PCDHGB5 (protocadherin gamma subfamily B, 5)
- LOC390998
- GRIP2 (glutamate receptor interacting protein 2)
- VSIG10 (V-set and immunoglobulin domain containing 10)
- MAP4K2 (mitogen-activated protein kinase kinase kinase kinase 2)
- LATS1 (large tumor suppressor kinase 1)
- GRINA (glutamate ionotropic receptor NMDA type subunit associated protein 1)
- RIPK1 (receptor interacting serine/threonine kinase 1)
- ZHX2 (zinc fingers and homeoboxes 2)
- AXIN1 (axin 1)
- TWSG1 (twisted gastrulation BMP signaling modulator 1)
- TRAF2 (TNF receptor associated factor 2)
- CYP2R1 (cytochrome P450 family 2 subfamily R member 1)
- ERN2 (endoplasmic reticulum to nucleus signaling 2)
- ZNF8 (zinc finger protein 8)
- POMGNT1 (protein O-linked mannose N-acetylglucosaminyltransferase 1 (beta 1,2-))
- BANK1 (B cell scaffold protein with ankyrin repeats 1)
- TAS2R4 (taste 2 receptor member 4)
- SLC29A3 (solute carrier family 29 member 3)
- ZNF862 (zinc finger protein 862)
- USB1 (U6 snRNA biogenesis phosphodiesterase 1)
- PFKFB4 (6-phosphofructo-2-kinase/fructose-2,6-biphosphatase 4)
- ZNF778 (zinc finger protein 778)
- GPATCH3 (G-patch domain containing 3)
- H1-6 (H1.6 linker histone, cluster member)
- TRAF1 (TNF receptor associated factor 1)
- CENPO (centromere protein O)
- ELP6 (elongator acetyltransferase complex subunit 6)
- IFIT3 (interferon induced protein with tetratricopeptide repeats 3)
- GID4 (GID complex subunit 4 homolog)
- SMPD2 (sphingomyelin phosphodiesterase 2)
- PARP16 (poly(ADP-ribose) polymerase family member 16)
- IL3RA (interleukin 3 receptor subunit alpha)
- CDKL1 (cyclin dependent kinase like 1)
- DECR2 (2,4-dienoyl-CoA reductase 2)
- H2AC14 (H2A clustered histone 14)
- SLC35F6 (solute carrier family 35 member F6)
